Organism: Homo sapiens
Source: Enrichr library LINCS L1000 Chem Pert
Set type: genes differentially expressed after treatment with a drug or compound
Resource: https://clue.io/

Up-regulated or higher (42):
KRT5 INF2 ARID4B KCNJ13 KCND3 GHRHR ING1 CAD AOX1 NRG2 ITGA4 RENBP PGGT1B PCLAF CPOX NCR1 LTB4R2 INTS9 LUM TAPBPL ARPC4 HTT LEPR NUP210 CPNE6
GCLC PRKCI OR7A5 CACYBP BICD2 TCTN3 JUN ATP2A3 GGCX ALG12 MOCS2 ATG3 MAPRE3 MEST TMED10 MAP2K2 CACNB1

Down-regulated or lower (36):
ACRV1 ADCK2 ADSS2 ARHGAP32 ARHGAP33 ARMC9 ATP7A BAHCC1 BEND5 BIRC3 BTBD3 C19orf53 CAPZB CCDC81 CCND2 CD6 CHP2 COMMD8 CREBL2 CRLF1 CYP51A1 DPYD EPB41L1 ESR1 EYA2
FAM184A GM2A HBB IGFBP1 KIF18B POLD4 PUM2 WASHC3 ZNF821 ZSWIM1 ZWINT

Set: CPC007 HT29 24H-BRD-K28452084-10.0
